PER2  Endometrial Stromal knockdown GSE62854
Homo sapiens, Enrichr library RNA-Seq Disease Gene and Drug Signatures from GEO

Study: GSE62854
Set type: genes differentially expressed between conditions of a GEO RNA-seq study
Resource: http://www.ncbi.nlm.nih.gov/geo/

Up-regulated or higher (498):
ITGA3 CERS2 IGFBP3 SDCBP SEC63 TXNIP LOXL2 YAP1 IGFBP7 GADD45B RBBP6 HNRNPC C11orf96 PHC2 TM9SF3 ANKLE2 ITGA1 SSR3 PPP2R1A SERINC2 VCP PAMR1 ETS1 DAB2 CEMIP2
MT-ND1 TXNRD1 MMP7 COL7A1 RAI14 TAX1BP1 NBR1 KIFC3 KLF6 NCKAP1 SEC24D ODC1 AP3D1 CH507-42P11 IL6ST NUFIP2 MCFD2 THBS1 SF3B3 RPLP0 CD63 ACTG1 ZYX ANKRD52 UQCRC1
GSTP1 BMP2 ATP1A1 CCT4 SEC62 PDPN SRSF3 DAZAP1 BASP1 MARCKS NBPF10 RSL1D1 PTP4A2 BCL2L1 MT2A MMP10 FNDC3A EIF3D XPOT EIF2S2 ATP1B3 APP USP7 BRD2 ACKR3
SGK1 RANGAP1 P3H2 ACTR3 DDAH1 ATF4 RPS27L KPNB1 GNAS FLOT1 IP6K1 ATP6V1B2 LBH SF1 PLEKHM2 IFRD1 HM13 CLTC EIF3A LRP10 PSMD2 COL1A2 TSKU HUWE1 AEN
PWWP3B KRT7 CCND1 FARP1 CDV3 ALDH1A1 PGRMC2 IGF2R ZNF331 MAZ SUN2 PTGS1 TNPO1 CALM2 CREB3L2 AMOTL2 ASPH CTSD CAPZB RASSF8 STRAP PPP2CA ELL2 ARPC2 FLNB
PLEC PPP1R15A HSP90AB1 NPIPA1 ADAMTS1 USP38 RPS2 SNRPB HNRNPU EIF4G2 RIC1 CEBPD AXL SUPT6H ACTN1 AVPI1 HNRNPH3 IRS2 GLRX GNB1 LAMP1 HTRA1 NOTCH2 HDGF PDE4B
IL33R MAPK8 LAMB2 SPARC RCAN1 ECE1 ANXA5 RALA EXT1 GNG11 PRDM1 MTRNR2L12 RHOB HSPA4 COL4A2 C11orf58 AC010970 RPS6 CD44 HIF1A IPO7 SURF4 RBM39 ITPRIP RRBP1
PFKFB4 MRFAP1 ZBTB38 CALU APLP2 RGCC CEBPB CNOT1 REN GSTO1 STARD13 SRPRB MACF1 PSAP JMY UBE2D3 CD274 CHD2 RAP1B ANXA1 NPM1 SERINC1 EGFR YBX3 UBA1
GBE1 AKAP13 PVR IST1 TRIP12 MTRNR2L1 CTSK RPN1 PCBP2 ADM ITGB1 PLIN2 INHBA LDHA SRP72 PLEKHA2 PSMD8 HLA-E SEC61A1 ANXA2 DCN SARS1 ARL8B WDR1 CTNNB1
ZFR CDKN1A TRIO FTH1 JUN SND1 CTPS1 SOCS3 ERGIC1 ATP6V0E1 UBC GPRC5A EPAS1 HSPA9 TRAM1 PPP1R10 HNRNPUL1 YWHAZ ARID5B GK SNHG32 FAM167A SLC39A7 IL4R ZFAND5
TGM2 CCNI PALLD ITGA5 STAT5B ING1 SOD2 RPS12 SLC7A1 TUBA1C S100A11 SERINC3 ID3 GANAB ARF4 KCMF1 H1-0 TWIST2 NFIL3 MMP1 CRIM1 C1orf198 CITED2 CRISPLD2 RAD23B
GPX1 CAPRIN1 SLC2A3 MAN2A1 ATP13A3 STC1 LAMC1 TENT5A RPN2 GREM1 EIF5 CCT5 RPSA SLC25A25 SLC7A5 TMBIM6 PTPRF SUCO PMEPA1 CCDC14 DDX3X B4GALT1 EID1 SLC3A2 TAF1D
AMFR DUSP1 IRF2BP2 WSB2 EWSR1 AJUBA DDX24 GRAMD2B PDLIM1 RND3 LRRC59 ADRA2C PHLDA1 CLPTM1 SPART PLXNB2 UBAP1 EIF4A2 SEMA7A TMED2 ITM2B PRKAR1A FTL TBX3 HEXB
IRS1 USP24 PPME1 JOSD1 NDRG1 TGIF1 PPP2R1B HLA-B IPO5 CGA DKK1 NUAK1 CD164 SF3B2 PDGFC CTSB PRC1 NUCLEOLIN SEMA3A DSP EIF4A1 GARS1 SSR2 ID4 FN1
CNN2 ATF3 TNFAIP3 CNBP NBPF19 MBNL1 XBP1 PAPPA COTL1 NBL1 BCL6 HNRNPK MMADHC LASP1 NPC1 ETS2 MGAT1 P4HB CAV1 PTPRM USP36 VASN NT5E PAWR STC2
FOXO1 UBR5 ENO1 METRNL IGFBP4 PAPSS2 RPS19 IARS1 AKAP12 YBX1 NUMA1 WAC BZW1 TSC22D3 ARL6IP1 FLNA ACTB BSG NID1 FOSL2 MTHFD1L ACSL4 MCL1 PTP4A1 PKM
PUM2 NOMO2 ERRFI1 HLA-A RTN4 NAP1L1 MT-CO1 MORF4L2 HSPD1 GDI2 TOP2A PPIB ELF1 SPTAN1 CD55 CSNK1D CCN2 GCN1 JUND SERPINH1 CANX PER1 DHX9 ABL2 FHL2
ADAM9 SQSTM1 LTAP1 TAGLN2 NRBP1 LATS2 ANKRD28 ARCN1 FSCN1 HLA-C KLHL21 USP53 FGF7 IMPA2 ATP5F1B HDLBP FAM168B S1PR3 CCN1 NECTIN2 EIF1 HSPA5 ZRANB1 MME CAST
UBR4 AVL9 ETF1 EIF4G1 MMP14 PEA15 TARS1 RPL13 STOM H2AZ1 MARS1 SERPINE1 RPL8 SRRM2 SPON2 COPZ1 PLEKHB2 KTN1 FILIP1L ERBIN TNC COPA DDX21 NBPF14 ITPRID2
CHSY1 F3 TANC2 TRIM28 TPM1 DEPP1 SPSB1 MAP3K5 SLC38A2 SLC38A1 TNFRSF12A JADE1 XRCC6 RCN1 CHST2 CTNNA1 CSDE1 CFL2 ECPAS CHMP1B MAP4K4 SLC1A5 MMP2

Down-regulated or lower (495):
ACACA, ACAT2, ACLY, ACSS2, ACTA2, ACTG2, ACTR2, ACVR1, ADAM10, ADAM12, ADAM33, ADAMTS2, ADAMTS9, ADCY3, ADD3, ADGRA2, AHDC1, AHNAK, AHNAK2, AIDA, AKT2, ALDH1A2, ANO6, ANTXR1, ANXA6,
APCDD1, ARHGAP21, ARL1, ARL6IP5, ARPC5, ARSJ, ASS1, ATN1, ATP2A2, ATP2B1, ATP2B4, ATXN1, B4GALT5, BACE1, BAZ1B, C1QTNF1, C1QTNF6, C1R, C1S, C5orf24, C6orf89, CA12, CAB39L, CALM1, CALR,
CAPN1, CAVIN1, CCNG1, CD24, CD248, CD59, CD81, CD82, CDH11, CELSR1, CFH, CFL1, CHST15, CHURC1, CLCN3, CLIC4, CLIP3, CLMP, CLSTN1, CNN3, CNTNAP1, COL12A1, COL14A1, COL1A1, COL3A1,
COL4A1, COL5A1, COL6A1, COL6A3, CORO2A, CORO2B, CPXM1, CSRP1, CTTN, CXXC5, CYBRD1, CYP51A1, DAZAP2, DBI, DBN1, DDX17, DEPTOR, DESI1, DHCR24, DHCR7, DLG5, DNAJC10, DNASE1L1, DNM1L, DPYSL2,
DSTN, DUSP3, ECM1, EEF1A1, EFCAB14, EFEMP1, EFNB1, EHBP1, EHD2, EI24, ELN, ELOVL5, ELOVL6, EMILIN1, EMILIN2, EMP1, ENG, EOGT, EPB41L3, F2R, FADS1, FADS2, FAM32A, FASN, FBLN1,
FBN1, FBXW2, FDFT1, FDPS, FERMT2, FKBP10, FKBP1A, FKBP5, FKBP9, FOXL2NB, G3BP1, G6PD, GALNT1, GAPDH, GAS1, GASK1B, GBP1, GDF7, GJA1, GLUL, GNA11, GNAI2, GNAI3, GNG12, GPAT4,
GPD1L, GPI, GPR161, GPR180, GPRC5B, GSN, GSTA4, GTF2I, HAND2, HGSNAT, HK1, HMGCR, HMGCS1, HNRNPA1, HPCAL1, HS2ST1, HSD17B12, HSP90AA1, HSP90B1, HSPA8, HSPB1, HSPB6, HSPG2, HYOU1, IDH1,
IDI1, IFITM2, IFITM3, IGFBP1, IGFBP2, IGFBP6, IL1R1, ILF3, INSIG1, ISLR, ITGA6, ITGAV, JAZF1, KALRN, KANK2, KATNAL1, KCNK6, KCTD20, KHSRP, KIF26B, KIF5B, KIRREL1, KLF7, LAMA5, LAMB1,
LARGE1, LCP1, LDLR, LENG8, LEPROT, LEPROTL1, LGALS1, LGALS3BP, LIMA1, LIMS1, LIPA, LMOD1, LONRF2, LPCAT3, LPGAT1, LPIN1, LPP, LRP1, LRP12, LRPAP1, LSAMP, LSS, LTBP2, LUC7L3, LUM,
LY6E, MAGED1, MAGED4B, MAGT1, MAOB, MAP1A, MAP1B, MAP4, MAPK6, MARCKSL1, MATN2, MCAM, ME1, MEDAG, MEIS1, METAP2, MFAP4, MFGE8, MGLL, MICAL1, MICAL2, MRC2, MSMO1, MT-ATP6, MT-CO2,
MT-CO3, MT-CYB, MT-ND4, MT-ND4L, MT-ND5, MT-ND6, MTPN, MTR, MTSS2, MVD, MXRA7, MYH9, MYL6, MYL9, MYLK, MYLK3, MYO9B, MYOF, NACA, NCBP2, NCOR2, NDEL1, NEO1, NES, NFE2L1,
NLGN2, NLN, NONO, NQO1, NR2F2, NRBP2, NRSN2, NSDHL, NUCB1, NUDT21, NXPE3, NYNRIN, OAF, OGFRL1, OLFML3, OSBPL10, OST4, OSTM1, PACSIN2, PAQR7, PARP9, PARVA, PBRM1, PBX1, PBX2,
PBXIP1, PCOLCE, PCSK7, PCYOX1, PCYT2, PDGFRA, PDGFRB, PDIA4, PDLIM5, PGD, PGRMC1, PHB1, PHLDB1, PHTF2, PIK3R1, PLA2R1, PLBD2, PLCB3, PLOD1, PMP22, PODNL1, POLR2A, PPIA, PPM1K, PPP1R12B,
PRDX1, PRDX2, PRKAA1, PRLR, PRPF8, PRUNE2, PRXL2A, PTGDS, PTK7, PTMA, PTMS, PXDN, PYGL, QPRT, RAB10, RAB13, RAB1A, RAB7A, RACK1, RASA4, RASD1, RASL10B, RBM3, RBMS1, RBP1,
RCBTB1, RDH11, RHOQ, ROBO1, ROCK2, RORB, RPL10A, RPL13A, RPL22, RPL23, RPL29, RPL3, RPL31, RPL35A, RPL37A, RPL6, RPL7, RPL7A, RPS15A, RPS24, RPS3, RPS4X, RRAS, RSU1, RTL8C,
S100A4, S100A6, SAR1A, SARAF, SAT1, SCARB2, SCD, SCP2, SDC3, SECISBP2L, SEMA3B, SERF2, SERPINF1, SETD7, SH3BGRL, SH3BGRL3, SH3D19, SH3PXD2A, SHC1, SHISAL1, SIPA1L2, SKI, SLC25A1, SLC25A6, SLC2A1,
SLC35E2B, SLC37A3, SLC39A14, SLC39A6, SLC44A2, SLC6A6, SMARCA1, SMARCC2, SMTN, SNAP23, SNTB2, SORBS1, SPARCL1, SPCS3, SPTBN1, SPTSSA, SQLE, SREBF2, SRI, SRPRA, SSB, SSC5D, SST, STARD7, SUFU,
SULF1, SULF2, SYAP1, TAGLN, TAP1, TBC1D16, TBC1D20, TCAF1, TCEAL3, TCEAL4, TEAD2, TFDP1, THBS2, THY1, TIMP2, TIMP3, TKT, TLE5, TMED10, TMEM109, TMEM200A, TMEM256-PLSCR3, TMEM43, TMSB10, TMSB4X,
TMT1A, TNFRSF1B, TNS1, TNS2, TP53I11, TPI1, TPM2, TPM4, TPT1, TRAF5, TRIM14, TRIM56, TSPAN9, TTPAL, TUBA1A, TUBB3, TWSG1, TXN, TXNDC5, TYRO3, UBE2N, UBE2V1, UBFD1, UBQLN1, VASH1,
VCAN, VCL, VDAC3, VEGFA, VGLL3, VIM, VMA21, VPS35, WDR11, WDR82, WIPF1, WNT4, WNT5A, WT1, YWHAE, ZCCHC24, ZEB1, ZMIZ1, ZRANB2, ZYG11B
